Organism: Homo sapiens
Source: Enrichr library L1000 Kinase and GPCR Perturbations
Set type: genes differentially expressed after knockdown, knockout, mutation or overexpression of the named gene
Resource: https://clue.io/

Up-regulated or higher (300):
SLC2A4, MAP1LC3B, SLC66A3, MDFIC, PFDN2, ZNF268, TP53TG5, HNRNPU, CACFD1, TRMU, PREB, KCNK15, PAX7, PDCD1, EEA1, SLC6A2, VSX1, FAM215A, OR7A17, MIF, KCND3, APPL1, SCAND2P, KIAA1654, SRGAP3,
XYLB, FRMD8, SLF2, MRPL52, FAM174B, STX1A, MAGEA8, MZT2B, HERC2P3, NSA2, DNAAF8, SCARB1, KRT19P2, CTLA4, PCDHGA1, PTENP1, ENTPD2, ENTREP2, PFKFB4, S1PR2, ROR2, LOC157562, TOM1, ADAMTS7, RRP8,
PODXL2, ZNF770, DCAF11, KIR2DL1, PDE4C, ASAH1, PDHX, IFNA10, GPD1, TRIL, MMP27, STEAP4, RFX1, SDHB, DDX28, HDC, BRF1, MLH3, CYP11B2, L3MBTL1, C6orf15, UTF1, ACLY, MLL4, NCKIPSD,
USP22, C2orf68, ACBD3, CHRNE, MVD, RASSF9, B4GALNT1, ESRRA, GPR45, PAFAH2, MCCC1, PDHB, HOXD9, CRYZ, RBBP4, HYAL4, DTX2, TMEM147, BAIAP2, C2CD3, DNPH1, SEC61G, UFSP2, GORASP2, SMIM7,
SLA, ARID5A, PCSK1N, SCMH1, RPAIN, ADAM7, KRT3, MAML3, ZIC4, HS6ST1, SLC18A1, ULBP1, HNF1A, ADAMTS13, RAE1, STIMATE, ANGPTL7, KRIT1, GRM4, SYT12, FSCN2, RNASEH2B, ZZZ3, PPCDC, ACAD10,
ABCA7, GNL2, OR2S2, NCSTN, PDX1, LINC02249, GCA, COLQ, RGSL1, SF3B3, SLC38A12, ZNF239, H2AC4, IFNA16, FAM76A, AVPR2, ZNF205, ARHGAP12, KRT33A, SCLY, MYCNOS, TTLL3, CEP152, AMACR, TPO,
BLTP3B, SLC35F6, HHIPL2, LINC01711, SNRNP70, TMEM94, RPS2P45, SAFB, RAX, SLCO1C1, EXTL3, ARFGEF2, R3HCC1L, HRH3, CDC42BPB, SIGLEC8, SOWAHC, H2AC15, KAT2A, L2HGDH, PROP1, PTAFR, RPS14P3, RPL10L, EMC1,
TRPV5, GLG1, SLC13A4, LOC100505870, ADRB2, AHI1, TAS2R1, FUT5, FKBP6, CHI3L2, WDR25, SND1, ADRA2C, PPP4R4, PLXNB3, GRIN2C, RRAD, RRP9, GOLGA8G, ATP6V0B, SIX5, CXCR2, VBP1, BTBD18, KLHL35,
LCOR, STXBP5L, HACL2, ROGDI, NUDT9, ENOPH1, GCK, G6PC2, TRMO, MUS81, KIF1C, FNDC8, SEC22B, TUBGCP4, GBX1, OR7C2, DCAF17, METRN, GABRA2, HSD3B2, RBMS3, DRP2, SLC6A11, ST8SIA3, SPR,
ASNSD1, FZD7, B3GALT4, MYOZ3, RNF126, CTSF, CA10, IGHA1, CTAGE1, LOC647070, MAP3K3, RPL7, AZGP1, ADGRB2, EDA, CTDNEP1, CEACAM21, SOCS6, MOB3B, B3GALT1, DNAAF1, IKZF2, ZNF696, PVT1, ZFP36,
NENF, S100A1, ELOVL5, TTPAL, LHX3, LONRF3, TGIF2, PSMD9, FN3K, CRLF1, WAPL, S100A3, ATXN8OS, MEGF8, NDUFA5, RNF167, PRY, TLE6, CCL13, CHERP, CHODL, CROCC, HOXB1, NALF2, HP,
JADE1, ZNF556, RBP4, BORCS6, LIPE, MTNR1B, GALNT7, CLDN18, TTC38, HKDC1, HBE1, MYLK, PDCD6, ALOX15, RRAGB, PTPRG, TSC2, TDRD3, HDLBP, LHCGR, PQBP1, MAPT, ZNF408, NTRK3, BICDL1

Down-regulated or lower (300):
PATZ1, TEAD1, ARMC9, FOSL1, PADI4, DDX23, FAM20B, TCEA1, ELAC2, SMUG1, FRS2, SNRPA, TBX5, SAMD4A, MTHFR, FHL3, ALOX12B, CSDE1, MDH1, MAMLD1, ADAMTS8, LHX2, ADAM30, PYGM, FAABTP,
KLHL23, NCOR1, HMGCS1, CAPN10, GPR3, MBD3, TOR3A, AP5Z1, C8orf44, MYO10, PIWIL2, ANKRD2, MMP28, OR7E19P, SUPT4H1, SH3TC2, KRT8, EXOSC7, ZFYVE21, NSUN7, ST8SIA2, ACKR2, TYRO3, AMBP, KCNB2,
TFF1, APOBEC3C, BAG3, NUP153, KCNK7, GALR1, TAP1, HMGA2, TEX15, BTBD2, MALT1, GABRA6, ABI2, SS18L2, CPSF6, FOXJ3, SLC7A11, COG2, METAP1, SEPTIN8, NBEAL2, CSF1, TUBA1C, AFF4, CHD8,
VPS28, E2F4, VDAC3, PIN1, PHF10, CCAR2, ARF5, TLK2, FBXO34, SLC18A3, PSMB9, COQ7, MEN1, PRAMEF12, TEF, LPA, WRAP53, KIF25-AS1, SLITRK3, PLA2G3, WDR4, PIK3CB, TMEM50A, FKBP8, HOXC13,
SLC24A2, IFNA2, NFX1, RIMS3, TCERG1, TBC1D13, SMG7, CDC20, SLC25A16, ARF1, ERBB3, USP2, NUDT11, GNAS, TUBB6, STX2, UPK2, EZH1, DDX43, TMPRSS11D, PPRC1, NT5DC2, RUNX3, PRPF38B, MAST2,
WDR82, F12, MED1, PSG9, LBX1, LRRC75B, EPHB1, ADAM19, MED20, SCUBE3, TBL1Y, JRK, GRIP1, GPATCH8, GUCY2D, ANGPTL2, ZNF609, AREL1, GPC5, NEK1, ARHGEF6, MED21, RBMS2, TNKS2, LGI1,
TAF5L, MIR22HG, C11orf24, TTC22, CHAF1B, GPS2, UNC45A, EIF3G, FKBPL, PCDH17, ADRA1A, PRKRA, NOS3, CCND1, ITGB5, RBMY2FP, ARC, ZMYM4, CFLAR, UBA6, TTC4, LOXL2, NEUROG2, IFT46, CLN8,
DCHS1, GP9, TUB, MAP2K4, ZNF235, ATF3, PLPBP, RBMS1, UBXN7, GIN1, TMEM186, MCPH1, FZD3, TBC1D1, VRK3, PLXNC1, HOXB9, CORO1A, POLR2D, MYNN, SNTB2, RPL8, JPT2, TUBB, SLC25A15,
F2, CBX2, PPP1R2C, TOR1A, SLC37A4, TUBA1B, SMPX, TEX261, PBX2, CRYBG2, PRKCH, DENND2D, IVD, ZNF16, CCNI, ZFTA, ZNF248, GTF3C5, MGA, RAD54L2, AARS1, LLGL1, ZNF623, RIC3, AP3D1,
RNF11, SMYD5, UBN1, ATXN7L1, GPATCH1, IER5, PARD6B, SCFD1, H2AX, PCDHB17P, CDV3, PTGS2, CAMKV, CLTC, CFAP46, COX11, MIS12, PACC1, ARPP19, SPTLC1, PSG11, SUMO1, LSM5, NCAM2, SLC1A2,
ZNF234, PPP1R3D, PPID, GOLPH3L, CATSPERB, FGF23, WDR70, PDC, LMO1, TAF1A, HNRNPH3, AAAS, HDGFL3, STK24, AGAP1, PDE6G, ERCC8, POLR3F, ACTR2, PCDHA5, CAB39L, CDK2, CEMP1, MAP3K14, PDHA2,
H2BC12, AP3B2, ZPR1P1, LIMD1, JMJD6, CACNG1, OBSL1, ADAMTSL2, IRF2BP1, NR2C2, NOTCH1, S100A13, TRDMT1, RNF208, KRT8P12, TLK1, TRIP12, DNM2, HIRIP3, OR7E156P, SEC16A, SAGE1, ZBTB7A, CEP55, LINC00652

Set: GPR139 knockdown 96h MCF7
